BRD-K94325918_-666_MCF7_24.0_h_10.0_um
Homo sapiens, Harmonizome dataset LINCS L1000 CMAP Signatures of Differentially Expressed Genes for Small Molecules

Set type: small molecule perturbation
Association: gene-small molecule associations by differential expression of gene following small molecule perturbation
Measurement: gene expression by L1000 assay

Increased expression (281):
1060P11.3, AAK1, ABHD4, ADM, AIM2, AKR1B10, AKR1C1, AKR1C2, AKR1C3, ALDH3A1, AMIGO2, AMOTL2, ANXA1, ANXA3, AQP3, ARAP2, AREG, ARHGEF2, ASNS, ATF3, ATF4, ATP1B1, ATXN1, AZU1, BIRC3,
BMP2, BPGM, BRD4, BSG, BTG1, CAPN2, CASK, CAV1, CAV2, CBR3, CCL5, CCNB1IP1, CD44, CDC34, CDK7, CDKN1A, CEBPG, CLCA2, CLIP1, CLTB, CLU, CNOT4, COL4A2, COL4A5, COL4A6,
CSGALNACT1, CST7, CTSL, CXCL13, CYLD, DCP1A, DDIT3, DDIT4, DEFB1, DKK1, DNAJB6, DNTTIP2, DRAM1, DSC2, DSG3, DUSP1, DUSP4, DUSP5, DUSP6, EDN1, EGR1, EIF1, ELANE, ELF4, ELL2,
EPHA2, EREG, F2RL1, FAS, FASTKD5, FHL2, FN1, FNDC3B, FOSB, FOSL1, FTL, FYN, G6PD, GABARAPL1, GABPB1, GADD45A, GARS1, GCLC, GCLM, GEM, GLIPR1, GLS, GPR87, GPRC5A, GRB10,
GSK3B, GULP1, GZMK, HBEGF, HHEX, HIVEP2, HMOX1, HOMER3, IER2, IER5, IFRD1, IGF2BP3, IGFBP7, IL4R, INAVA, INPP1, ITGB6, JAG1, JMJD1C, JUN, KCMF1, KCNJ15, KDM3A, KDM5B, KDM6A,
KEAP1, KHDC4, KLF4, KLF5, KLF6, KLF7, KLHL21, KLHL24, KPNA4, KRT13, KRT17, KRT6A, KRT6B, KRT7, KRT81, KYNU, LAMB3, LAMC2, LARP6, LBH, LIMCH1, LITAF, LPP, MAFF, MAFG,
MALL, MAP1B, MAP1LC3B, MAP4K4, MAP7, MAPKAPK2, MAST4, MCL1, ME1, MIR22HG, MKNK2, MPO, MYO10, N4BP2L2, NCK2, NEDD9, NEFL, NFIL3, NFKBIA, NFKBIB, NIBAN1, NPAS2, NPC1, NTRK2, NUP58,
P3H2, PALLD, PDE4B, PDE4D, PERP, PHLDA1, PHLDA2, PHLDA3, PIR, PLAU, PLAUR, PMAIP1, PMEPA1, POLR1D, POPDC3, PPP1R15A, PRNP, PRTN3, PSAT1, PSD3, PTHLH, PTPN12, PYGB, QKI, RAB11FIP1,
RAPGEF2, RBCK1, RBMS1, RCAN1, RELB, RIOK3, RIPK2, RIT1, RNASE3, RND3, RNF10, RNF114, RNF19B, RYBP, S100A6, S100P, SACS, SAT1, SEL1L3, SERPINB2, SERPINB5, SERTAD2, SESN1, SFN, SIK1,
SLC35F2, SLC3A2, SLC7A1, SLC7A11, SLC7A5, SMAD3, SMIM7, SMURF1, SOWAHC, SOX4, SPART, SPRY2, SQSTM1, SRGN, STAR, STK17A, STX3, TACSTD2, TANK, TES, TGFA, TGIF1, TICAM1, TKT, TLE4,
TMEM87A, TNFAIP3, TNFAIP8, TNFRSF10B, TNFRSF12A, TNIP1, TNPO1, TP53BP2, TRIB1, TRIB3, TRIM16, TRIM29, TSKU, TUFT1, TXNRD1, UBAP1, UBE2H, UBR4, UPK1B, UPP1, VCL, VEGFA, VEZF1, VIM, YPEL5,
ZBED2, ZC3H12A, ZFAND5, ZFP36, ZMAT3, ZYX

Decreased expression (244):
ABCD3 ABHD11 ACACB ADD3 ADH1B ADIPOQ AEBP1 AGR2 AMDHD2 ANPEP ANXA9 ASCL1 ASF1B ASPM ASRGL1 ATAD2 ATP2A3 AURKB AZGP1 B9D1 BDH1 BIRC5 BLM BPHL BUB1
C3 CALM1 CCNA2 CCNB2 CCNF CD14 CD36 CDC25A CDC25B CDC45 CDC6 CDC7 CDK1 CDKN2C CDKN3 CENPA CENPM CENPU CEP55 CFB CFI CHI3L1 CHRDL1 CLDN3 COL1A1
CP CRABP2 CRIP2 DBI DCN DCPH1 DCXR DHCR24 DHFR DLGAP5 DNALI1 DNMT1 DNPH1 DPYD DPYSL2 DSCC1 DTL DUT E2F8 ECT2 EFEMP1 EFHC1 EML3 EMP2 ESPL1
ESR1 EVL F12 FANCI FASN FBP1 FEN1 FOXM1 FUT8 GALE GALNT6 GAS1 GET1 GFRA1 GHR GINS1 GINS2 GMNN GTSE1 H2AX H4C3 HADH HELLS HMGB2 HMMR
HPRT1 ID2 IDH2 IFI30 IFI6 IFIT1 IGF1 IGFBP2 IGFBP5 IL17RB IQGAP2 ISOC1 ITGAE ITGB3BP KDELR3 KIF11 KIF14 KIF15 KIF18B KIF20A KIF2C KIF4A LAGE3 LGALS3BP LMNB1
LOX LTF MAD2L1 MAGED1 MAN1A1 MCM10 MCM2 MCM3 MCM4 MCM5 MCM6 MDK MEIS2 METRN MINDY1 MKI67 MSMB MT1E MT1M MTHFD1 MUC1 MYB MYBL1 NCAPD3 NCAPG
NCAPG2 NDUFAF3 NEK2 NHERF1 NID2 NT5DC2 NUP210 NUSAP1 OXCT1 PBK PCLAF PCOLCE PDGFRA PEG10 PIMREG PLA2G2A PLAAT4 PLBD1 PLEKHB1 PLIN1 PLK1 POLE2 POP5 POSTN PPT1
PRC1 PRIM1 PRKAR2B PRORP PSIP1 PSMB10 PSPH PSRC1 PTP4A3 PTTG1 PXDN RACGAP1 RAD51AP1 RARRES2 RBM3 RECQL REG1A RFC3 RFC5 RGS4 RHOBTB3 RMI1 RNASE4 RNASEH2A RPA3
RRM2 SCD SDC2 SELENOW SERPINA1 SERPINA3 SERPINF1 SKP2 SLC4A4 SNRNP25 SPC25 SPDEF STS SULF1 TGFB3 TK1 TM7SF2 TMC5 TMCO6 TMEM106C TMEM126B TMEM14A TMEM231 TMPO TMT1A
TNFSF10 TOP2A TPPP3 TRIP13 TRMT5 TRPS1 TSPAN13 TSPAN4 TTC39A TTK TUBA1A UBE2C UBR7 UCP2 VRK1 VTCN1 WFDC2 XBP1 ZWINT
